Organism: Homo sapiens
Source: Enrichr library L1000 Kinase and GPCR Perturbations
Set type: genes differentially expressed after knockdown, knockout, mutation or overexpression of the named gene
Resource: https://clue.io/

Up-regulated or higher (300):
CASP10, PLEKHF1, CNPPD1, CCL25, KATNB1, LARP7, WDTC1, TAF1, NOS3, FARP2, TEX13B, H6PD, LOXL3, EPN3, MXRA8, XRCC6, IL12RB1, GEMIN7, CEP250, CACNB4, MYT1, DECR1, ZMAT5, SLC52A1, NTRK3,
GRIN1, KCNA1, IL18RAP, MMP14, ATG10, GPR143, ADAMTS5, ZNF518A, MVK, P2RX2, ACHE, TUBB4A, ZIC1, HMMR, ALOXE3, EPB41L1, ICE2, STYK1, DNAJC9, GCM2, PREB, RADX, PHTF1, SPACA1, CCDC81,
SEC22A, G0S2, IQCB1, TIPRL, ZNF710, INTS11, PLAAT2, FSTL4, FST, SYT12, ZSWIM1, TULP3, HAP1, RAP2A, FOXN1, TAB1, CHST8, LOC100130331, GTPBP1, TRAPPC6A, CBLB, PHF20L1, SLC5A2, RUFY1, ZC3H7B,
KCTD13, PDCD11, FAM204A, FFAR2, B3GALT1, FSCN2, PDE4C, CRHR1, PCDHB1, MED25, ZNF280B, PRDM14, CCT2, COQ8B, TTC21B, UPF2, NPFFR1, VWA7, SMYD3, TCP10L, RIPOR2, COLEC10, SLC38A10, RFX3, GPR85,
H4C7, PHF24, MAST1, LINC00260, SULT4A1, NOS1, DCTD, BRSK2, GAS1, SUV39H1, H1-5, YOD1, FDFT1, AMPH, IL5RA, SNAP91, IL12A, ARHGEF16, RAB1B, ADAMTS13, LOC100287483, MMS19, NDE1, HLA-DOA, RAP1GAP,
MAD2L1BP, CDK5R1, GP9, EGLN2, HCG4B, KIFC1, CCDC82, PPP2R2D, GPR21, XRCC4, AAGAB, LLGL2, GATB, CHP2, PPAN, CFAP45, ADAP1, FAM90A1, UBXN7, STXBP2, SCN10A, WNT6, SMAD6, CSF2RA, DELEC1,
ZNF16, PCDHGA10, ATF7IP2, OR1F2P, SLC4A5, SEC14L1, LOC100131825, PTCH2, HPRT1, NUDT7, CUL1, MAK, TNIP2, TRIP6, GABRG2, DPF3, HLA-F-AS1, MEAK7, DCC, ZFP2, GADD45A, TP53I11, CASZ1, POLL, LOC389906,
FLCN, MLN, KIR2DL4, GJA9, MAMLD1, LOC100507619, TAS2R7, CEP170B, NIPBL, MARK1, RBM22, LCMT2, IL3RA, LAMA1, RPL35A, CTAGE9, PCDHGA3, RUNX1T1, WIZ, ITIH2, ELP6, B3GNT4, HNRNPA3P1, SYT2, HDAC11,
ALPG, RERGL, IFT122, MIEF1, MAT2A, COL19A1, GMEB1, GARRE1, LOC220077, TOR3A, PKD1L1-AS1, TEX15, PIK3R5, MPIG6B, TNN, CCL7, TTC19, FER1L4, COL16A1, MYCBP2, SSTR3, RUVBL1, RPL3, LGALS9, TESK1,
SIRT6, WDR5B, CCDC30, ZNF137P, BTNL3, PPIE, PCDHGA1, ILKAP, ETF1, TRIM2, FIS1, CRYBB2, PRPH2, CACNG5, SEC14L5, KRT32, ERCC2, B3GALT4, SBNO1, FBXL18, ETV3, SV2B, SCIN, BTG2, SPIN2A,
SMARCA2, TRHR, ECE2, NOLC1, GSTM1, NKX2-2, NCKIPSD, NSDHL, ZBTB24, NTSR1, MCM6, LOC400084, GJA4, NTRK1, FGF6, LUZP4, WDR25, ARHGAP24, PRAMEF12, EDA, SOCS1, FASTKD4, RANGAP1, IL15, PITX3,
WBP2, OPRK1, RPL9, TMEM8B, DRD2, MMP15, GPLD1, KNOP1, MRPL2, CHRNA4, FOXC2, PTGER3, FGL1, PCDHB17P, H2AX, TXNIP, KCNH1, BICRA, MAL, IFT27, OR7C1, CEBPZ, CLTB, ACTL6B, VAC14

Down-regulated or lower (300):
ABCC3, ABCC8, ACADS, ACAT1, ACSBG1, ACTL7B, ADGRF1, ADO, AOC3, APOF, ARHGAP1, ARHGEF26, ARL6IP1, ARMCX4, ATP7B, BLMH, BRCA1, BRIP1, C1orf21, CADPS, CAMK4, CARD9, CCHCR1, CCL27, CD70,
CDK2AP1, CEMIP2, CENPN, CENPT, CFL1, CHAC1, CHD7, CHEK1, CHKA, CHMP7, CHRD, CHST11, CLCN5, CNOT1, COPS7B, COQ10B, CPEB3, CREG1, CSF3, CSNK1A1, CYP2W1, DDX1, DEGS1, DHFR, DHRS7,
DHX16, DHX8, DICER1, DIMT1, DNM1, DONSON, DPY19L1P1, DPYS, DSG2, EFCAB14, EID1, EIF4E, EIF4G2, ELK1, EMC1, ENOPH1, ENOSF1, EPB41, EPB42, ERLIN2, ERMP1, EXOG, EXOSC9, EZH1, FAM110D,
FANCI, FERMT2, FETUB, FKTN, FLT4, FMO3, FOXF1, FOXJ3, GARNL3, GDF2, GET1, GID4, GLRB, GNAI2, GOLGA1, GOLGA8B, GPR37, GRIA4, GRIK2, GRM1, GYS1, GYS2, HAUS5, HMGN5, HNF4A,
HRH1, HTR7P1, IARS1, IGFLR1, IL9, ING2, INS, ISOC1, ITGA1, JAG1, KCNG2, KCNK7, KCNQ1DN, KLK15, KRT31, KYNU, LAMC2, LASP1, LBR, LBX1, LCAT, LGALS13, LHX1, LINC03124, LIPE,
LRRC75B, LTB4R, MAPKAPK5-AS1, MAX, MBNL1, MDM4, METAP2, MPZL1, MRPS14, MST1L, MTMR3, MTUS2, MYCNOS, MYT1L, NALF1, NCK2, NCOR1, NDUFA5, NECTIN1, NFIB, NFYA, NISCH, NLRP3, NPAS3, NPEPL1,
NRDE2, NUDT4, NUP188, NUP62CL, NUP85, NUP88, OCRL, OTUB2, P2RX7, P2RY1, PAN2, PARD6B, PDE3B, PDLIM3, PEX12, PEX13, PGCKA1, PGRMC1, PITPNM3, PIWIL1, PLA2G5, PLEKHH3, PML, PNLIPRP1, POFUT1,
POT1, POU3F3, PPIL2, PPP1R12A, PPP2CB, PPP2R5A, PRKAG2, PRM1, PRORP, PRSS23, PSMD6, PTBP3, PTCD2, PTGES3, QPRT, RAB14, RAB40C, RAP1A, RAP2C, RBM34, REM1, REST, RFWD3, RIN3, RNF38,
RPL23AP53, RPL6, RPS24, RRP15, RRP8, RTF1, RUNX2, RXYLT1, SAMD4B, SBF1, SCAI, SCAND2P, SCARB2, SEMA7A, SGCA, SH3BP1, SHLD2, SIGIRR, SKIC3, SLC11A2, SLC22A6, SLC25A32, SLC2A8, SLC37A4, SLC44A1,
SLC67A2, SLC7A1, SMARCD2, SMC1A, SMPD3, SNX10, SOCS7, SOSTDC1, SOX14, SPTLC1, ST3GAL4, STAP1, TAF5, TAF6L, TCF3, TEAD4, TECTA, TEF, TEX11, TEX28, TGFBR2, TGOLN2, THOC7, TIPARP, TLR4,
TMCO1, TMEM121, TMEM40, TMEM50A, TMEM59, TMUB2, TNFAIP2, TNFRSF10D, TNFRSF21, TNP1, TNP2, TONSL, TOR1AIP1, TOR4A, TPM1, TPRA1, TPSG1, TRAK2, TRIM14, TRIM38, TRIM9, TROAP, TSC22D2, TSPAN14, TXLNG,
TXNRD1, UBA3, UBE2D3, UBE3A, UBE3B, UBR7, USP49, VIM, VPS13D, VPS4A, VWA8, WDR59, WDR6, WSCD1, XYLB, ZBTB39, ZBTB7B, ZC3H14, ZCCHC4, ZNF212, ZNF223, ZNF225, ZNF484, ZNF614, ZSCAN12

Gene set: GPR133 knockdown 96h PC3
